Gene list: CPC016 MCF7 6H-brefeldin a-10.0
Species: Homo sapiens
Database: Enrichr library LINCS L1000 Chem Pert
Set type: genes differentially expressed after treatment with a drug or compound
Resource: https://clue.io/

Up-regulated or higher (85):
SSBP2, TIGAR, FAM20B, ERMP1, CCR9, FABP1, FSCN1, CD40, ATP2A3, BARX2, CCL25, CASP10, ADH1B, BUB1, DNMT3L, EFNB1, CROCC, PLS1, ATP11B, CALM1, MAIP1, ASMT, CZIB, CDHR1, SMYD3,
ACTN2, FBXL5, FBXW10B, DOK4, DCAF10, FBXL12, GDI2, CREBZF, CHMP1B, CHEK1, DCK, C1orf56, COPS7A, FRS3, GUF1, ERLIN1, FBLN1, FKBP15, GADD45A, HSD17B11, CNTN1, GINS1, ETV6, TRIM13, AKR1C2,
DGLUCY, NPM1, ADH5, GRID2, HLA-B, RETREG2, CRLF2, DCUN1D4, DAG1, YJU2, FBN1, ADAM10, C5, FDFT1, SDHAF3, CYP2J2, USP14, PRKAG2, RRP8, ASRGL1, ARHGAP35, RADX, BCL10, COL8A2, SNCA,
ATPAF2, APBB2, BCKDK, HBB, COLGALT2, TPM1, EPN2, PDLIM1, APEH, EDEM3

Down-regulated or lower (41):
ACAA1, AKIRIN2-AS1, CENPC, LLPH, FERMT2, ALOX5AP, NR4A2, PIGF, DDX4, KERA, TJAP1, HUNK, NOX4, MYCBP2, HFE, INPP5B, SPICE1, MPZL1, BCKDHB, NOTCH1, OSBPL7, INO80B, BBIP1, JPT2, EML3,
ABI2, CLEC16A, KRTAP9-9, FZR1, FPGS, NOSIP, SRCAP, FSHR, AKR1A1, NRTN, BAG3, FSHB, SIGLEC8, HSPG2, ANKRA2, TRPM3
